# BRD-K22503835_-666_HEPG2_6.0_h_10.0_um

Organism: Homo sapiens
Source: Harmonizome dataset LINCS L1000 CMAP Signatures of Differentially Expressed Genes for Small Molecules
Set type: small molecule perturbation
Association: gene-small molecule associations by differential expression of gene following small molecule perturbation
Measurement: gene expression by L1000 assay

Increased expression (112):
- 1060P11.3
- ABAT (4-aminobutyrate aminotransferase)
- ACOT7 (acyl-CoA thioesterase 7)
- ALDOC (aldolase, fructose-bisphosphate C)
- ATG2A (autophagy related 2A)
- BLVRB (biliverdin reductase B)
- BNIP3L (BCL2 interacting protein 3 like)
- CA1 (carbonic anhydrase 1)
- CA2 (carbonic anhydrase 2)
- CALM1 (calmodulin 1)
- CAPN3 (calpain 3)
- CCND3 (cyclin D3)
- CD24 (CD24 molecule)
- CDKN1C (cyclin dependent kinase inhibitor 1C)
- CEACAM1 (CEA cell adhesion molecule 1)
- CEP15 (centrosomal protein 15)
- CETN2 (centrin 2)
- CGRRF1 (cell growth regulator with ring finger domain 1)
- CHI3L1 (chitinase 3 like 1)
- COL5A1 (collagen type V alpha 1 chain)
- COMP (cartilage oligomeric matrix protein)
- COTL1 (coactosin like F-actin binding protein 1)
- CRISPLD2 (cysteine rich secretory protein LCCL domain containing 2)
- CTR9 (CTR9 component of Paf1/RNA polymerase II complex)
- CX3CR1 (C-X3-C motif chemokine receptor 1)
- CXCL12 (C-X-C motif chemokine ligand 12)
- CYBB (cytochrome b-245 beta chain)
- CYFIP2 (cytoplasmic FMR1 interacting protein 2)
- CYP1B1 (cytochrome P450 family 1 subfamily B member 1)
- CYTH1 (cytohesin 1)
- EDNRB (endothelin receptor type B)
- EFNB2 (ephrin B2)
- ELOVL5 (ELOVL fatty acid elongase 5)
- FOXJ3 (forkhead box J3)
- FOXO4 (forkhead box O4)
- FUCA1 (alpha-L-fucosidase 1)
- G0S2 (G0/G1 switch 2)
- GATA3 (GATA binding protein 3)
- GCA (grancalcin)
- GLS (glutaminase)
- GPR137B (G protein-coupled receptor 137B)
- H2AC6 (H2A clustered histone 6)
- H2BC5 (H2B clustered histone 5)
- H4C8 (H4 clustered histone 8)
- HIBCH (3-hydroxyisobutyryl-CoA hydrolase)
- HLA-DQA1 (major histocompatibility complex, class II, DQ alpha 1)
- HSPA2 (heat shock protein family A (Hsp70) member 2)
- HTATIP2 (HIV-1 Tat interactive protein 2)
- ICAM1 (intercellular adhesion molecule 1)
- IFI27 (interferon alpha inducible protein 27)
- IFI6 (interferon alpha inducible protein 6)
- IFIT1 (interferon induced protein with tetratricopeptide repeats 1)
- IGKC (immunoglobulin kappa constant)
- IGL (immunoglobulin lambda locus)
- IL6ST (interleukin 6 cytokine family signal transducer)
- INHBA (inhibin subunit beta A)
- KCNK3 (potassium two pore domain channel subfamily K member 3)
- KRT7 (keratin 7)
- LDOC1 (LDOC1 regulator of NFKB signaling)
- LIPA (lipase A, lysosomal acid type)
- LTF (lactotransferrin)
- MAN2B1 (mannosidase alpha class 2B member 1)
- MAST3 (microtubule associated serine/threonine kinase 3)
- MCOLN1 (mucolipin TRP cation channel 1)
- MLF1 (myeloid leukemia factor 1)
- NAT1 (N-acetyltransferase 1)
- NFAT5 (nuclear factor of activated T cells 5)
- NFATC3 (nuclear factor of activated T cells 3)
- NNMT (nicotinamide N-methyltransferase)
- NOSIP (nitric oxide synthase interacting protein)
- NPC1 (NPC intracellular cholesterol transporter 1)
- NPY (neuropeptide Y)
- NTS (neurotensin)
- OAT (ornithine aminotransferase)
- PFKM (phosphofructokinase, muscle)
- PLA2G15 (phospholipase A2 group XV)
- PNMA2 (PNMA family member 2)
- PRKCD (protein kinase C delta)
- PTGDS (prostaglandin D2 synthase)
- RAB31 (RAB31, member RAS oncogene family)
- RAD9A (RAD9 checkpoint clamp component A)
- RGS4 (regulator of G protein signaling 4)
- RPS6KA1 (ribosomal protein S6 kinase A1)
- S100A9 (S100 calcium binding protein A9)
- SCPEP1 (serine carboxypeptidase 1)
- SEPTIN6 (septin 6)
- SERPINB9 (serpin family B member 9)
- SERPINI1 (serpin family I member 1)
- SGK1 (serum/glucocorticoid regulated kinase 1)
- SKAP2 (src kinase associated phosphoprotein 2)
- SLC15A2 (solute carrier family 15 member 2)
- SLC1A1 (solute carrier family 1 member 1)
- SNN (stannin)
- SPTAN1 (spectrin alpha, non-erythrocytic 1)
- SRGN (serglycin)
- ST3GAL5 (ST3 beta-galactoside alpha-2,3-sialyltransferase 5)
- STAT1 (signal transducer and activator of transcription 1)
- STOM (stomatin)
- STX1A (syntaxin 1A)
- STXBP1 (syntaxin binding protein 1)
- TBPL1 (TATA-box binding protein like 1)
- TIMP3 (TIMP metallopeptidase inhibitor 3)
- TM7SF2 (transmembrane 7 superfamily member 2)
- TNC (tenascin C)
- TNFSF10 (TNF superfamily member 10)
- TRAK2 (trafficking kinesin protein 2)
- TUBA1A (tubulin alpha 1a)
- UGCG (UDP-glucose ceramide glucosyltransferase)
- VAMP7 (vesicle associated membrane protein 7)
- VCAM1 (vascular cell adhesion molecule 1)
- WIPI1 (WD repeat domain, phosphoinositide interacting 1)
- ZCCHC24 (zinc finger CCHC-type containing 24)

Decreased expression (65):
- PGAP3 (post-GPI attachment to proteins phospholipase 3)
- SINHCAF (SIN3-HDAC complex associated factor)
- ASAP2 (ArfGAP with SH3 domain, ankyrin repeat and PH domain 2)
- CYP3A5 (cytochrome P450 family 3 subfamily A member 5)
- FOSL1 (FOS like 1, AP-1 transcription factor subunit)
- MECOM (MDS1 and EVI1 complex locus)
- USP13 (ubiquitin specific peptidase 13)
- ALDH1A1 (aldehyde dehydrogenase 1 family member A1)
- PDHX (pyruvate dehydrogenase complex component X)
- GRB7 (growth factor receptor bound protein 7)
- ID1 (inhibitor of DNA binding 1)
- IL1R2 (interleukin 1 receptor type 2)
- GLUL (glutamate-ammonia ligase)
- WNT5A (Wnt family member 5A)
- SPRY1 (sprouty RTK signaling antagonist 1)
- TF (transferrin)
- HMGB2 (high mobility group box 2)
- NFKBIA (NFKB inhibitor alpha)
- FGFR3 (fibroblast growth factor receptor 3)
- CELF2 (CUGBP Elav-like family member 2)
- PDGFC (platelet derived growth factor C)
- AKR1C1 (aldo-keto reductase family 1 member C1)
- AKR1C2 (aldo-keto reductase family 1 member C2)
- IGF2BP3 (insulin like growth factor 2 mRNA binding protein 3)
- MAFF (MAF bZIP transcription factor F)
- CCDC86 (coiled-coil domain containing 86)
- BMP4 (bone morphogenetic protein 4)
- ERBB2 (erb-b2 receptor tyrosine kinase 2)
- PHLDA1 (pleckstrin homology like domain family A member 1)
- ENO1 (enolase 1)
- VDAC1 (voltage dependent anion channel 1)
- GPNMB (glycoprotein nmb)
- SPRY2 (sprouty RTK signaling antagonist 2)
- PEG3 (paternally expressed 3)
- S100A10 (S100 calcium binding protein A10)
- MSLN (mesothelin)
- AKR1C3 (aldo-keto reductase family 1 member C3)
- MRPL3 (mitochondrial ribosomal protein L3)
- BEX1 (brain expressed X-linked 1)
- MYO5C (myosin VC)
- SPRED2 (sprouty related EVH1 domain containing 2)
- APOA2 (apolipoprotein A2)
- OBSL1 (obscurin like cytoskeletal adaptor 1)
- NRIP1 (nuclear receptor interacting protein 1)
- CDKN1B (cyclin dependent kinase inhibitor 1B)
- RNH1 (ribonuclease/angiogenin inhibitor 1)
- PROM1 (prominin 1)
- CNR1 (cannabinoid receptor 1)
- DMD (dystrophin)
- TNFRSF17 (TNF receptor superfamily member 17)
- KANK1 (KN motif and ankyrin repeat domains 1)
- TLCD3A (TLC domain containing 3A)
- ABLIM1 (actin binding LIM protein 1)
- WEE1 (WEE1 G2 checkpoint kinase)
- RCN1 (reticulocalbin 1)
- TM4SF1 (transmembrane 4 L six family member 1)
- KEAP1 (kelch like ECH associated protein 1)
- COMT (catechol-O-methyltransferase)
- ATXN10 (ataxin 10)
- BID (BH3 interacting domain death agonist)
- MATN2 (matrilin 2)
- DENND1B (DENN domain containing 1B)
- TSKU (tsukushi, small leucine rich proteoglycan)
- GPX2 (glutathione peroxidase 2)
- PAX6 (paired box 6)
